Organism: Homo sapiens
Source: Enrichr library LINCS L1000 Chem Pert
Set type: genes differentially expressed after treatment with a drug or compound
Resource: https://clue.io/

Up-regulated or higher (37):
ADH5 ADRB3 AKAP9 AP1M2 ARFIP1 ARID4B ARID5B ASB4 ATG9A ATP6V0E1 BUB1 CCHCR1 CD58 CDK10 CREB3L1 CSF2RA CUL4A CYTH1 DNASE2 DRD1 DYRK1B ECEL1 GBE1 IGFBP1 IL16
ITFG2 LDB1 LGI1 NAXD NOL3 RASGRF1 RRN3 SLC5A6 TMEM59L TRIM13 ZWILCH ZWINT

Down-regulated or lower (38):
ARHGAP26, RNASEH2A, CDKN2D, ZPBP, AKT1, NOS3, ZNF839, DNTTIP2, DBH, NR2E3, AAK1, NALF2, HHLA1, BCLAF1, SLC29A1, COX7A2, CRY2, ZNF512B, ZRSR2, XBP1, PEX5, IGHA1, AP3S2, PROS1, ABHD6,
POLR1HASP, PSMD10, KRIT1, EIF4B, PLXNA1, KRT5, PRPF18, SH3BP5, KRT10, HSPG2, PLSCR2, MFNG, CLOCK

Gene list: CPC005 A549 24H-triprolidine hydrochloride-10.0
